Organism: Mus musculus
Source: Enrichr library TF Perturbations Followed by Expression
Set type: genes differentially expressed after knockdown, knockout, mutation or overexpression of the named gene
Resource: http://www.ncbi.nlm.nih.gov/geo/

Up-regulated or higher (219):
Abcb10, Adamtsl5, Adgra2, Adgrf5, Adm, Aff3, Akap12, Ang, Ap1s2, Apcdd1, Arhgap24, Arhgdib, Armcx1, Atp6ap2, Atrnl1, Baiap2l1, Bend6, Bhlhe41, Bicd2, Bmp2k, Bmper, Brinp1, Btbd3, C1galt1, Cap2,
Capn6, Carns1, Ccn2, Cd109, Cdh13, Cdh2, Cdyl2, Cgnl1, Chek1, Chn1, Chst2, Chst7, Cited1, Clptm1l, Cnpy3, Col11a1, Col12a1, Col2a1, Colec10, Copa, Cpeb2, Crim1, Cspg4, Ctsl, Ddhd1,
Dennd5b, Dipk1a, Dkk2, Dlk2, Dusp1, Dusp16, Dusp3, Dusp6, Dynlt2b, Ebf1, Edn1, Efna5, Efnb2, Endod1, Enpp2, Epha4, Eps8, Ermp1, Etv1, Fahd1, Fam20c, Fam43a, Fat1, Fgf9, Flt1,
Foxc2, Foxn3, Fst, Fxyd5, Galc, Garin1b, Gask1b, Gnao1, Gnl3l, Gpnmb, Hexa, Ica1, Idi1, Ier3, Ifit2, Inhbb, Insig1, Kat2b, Kdm2b, Klhl2, Krt19, Lama5, Layn, Lbh, Lcorl,
Ldlr, Lipg, Lmtk2, Loxl1, Lpin3, Lpl, Lrch2, Lrrc1, Lrrc8b, Ltbp2, Lyset, Fez1, Maff, Mapre2, Mboat2, Mcam, Mesd, Mfap3l, Mfsd2a, Mgp, Micu3, Mindy3, Mkrn3, Mogat2, Mospd2,
Mpp7, Msmo1, Mthfd2l, Mtus1, Naf1, Nap1l2, Nectin2, Nedd9, Neo1, Nid2, Nox4, Npy1r, Tec, Nt5e, Ogfrl1, Otud1, Oxsr1, Parm1, Pbk, Pcolce2, Pdgfb, Pdgfd, Pdia5, Peak1, Pfkp,
Piezo2, Pknox2, Plcb4, Plod3, Pole2, Prex2, Prickle1, Prr5l, Prss35, Psmd10, Ptchd4, Ptprg, Ptprm, Pxdc1, Pxk, Rasa2, Rassf1, Rgs2, Rgs4, Rhag, Rnf128, Robo1, Rps6ka5, Rrm2, Runx1t1,
Sc5d, Scara3, Scarb2, Sema3b, Sema3c, Serinc5, Serpine1, Spp1, Sh3rf2, Sinhcaf, Slc1a6, Slc6a17, Slit2, Smoc2, Xdh, Sort1, Srd5a1, St6gal1, Stc2, Synpr, Tagln3, Tent5d, Tfpi, Tgfb2, Tifa,
Tll1, Tmed3, Tmem171, Tmem60, Tnc, Tnfrsf21, Trpc1, Tslp, Ttc9, Txndc12, Txndc16, Ubqln2, Uchl1, Usp49, Vav3, Vegfc, Wnt5a, Zdhhc2, Zhx2

Down-regulated or lower (308):
Decr1, F8, Anxa8, Iqcb1, Ift122, Cryzl1, Abcd2, Tapbp, Myo1b, Il18rap, Alms1, Sar1b, Exosc5, Il1r1, Eda2r, Kptn, Retsat, Tmem134, Mrps6, Manba, Arhgef2, Pbxip1, Dgka, E2f5, Plxna3,
S100a13, Krtcap2, Rrad, Nsun3, Arhgef9, Actn3, Trib3, Tgfbi, Zswim7, Klhl22, Errfi1, Has2, Naxe, H1f1, Fzd8, Xist, Fbxl6, Crip1, Crabp2, Vldlr, Igfbp4, Lbp, Acad10, Aldh6a1, Acadm,
Eefsec, Arhgef6, Olfml3, Elovl7, Irf1, Khdrbs3, Kcnj2, Gas2, Casp4, Itga11, Akip1, Rangrf, Rap2b, Eml2, Kyat3, Aplf, Fsd1, Lxn, Gabarapl1, Slc6a9, Arhgef19, Dsel, Asah2, Lynx1, Cdk5rap3,
Tmem53, Il18, Gem, Nlrp2, Nfkbie, Slc5a7, Ets2, Gbe1, Cotl1, Hey1, Clec11a, Cthrc1, Edil3, Neto2, Pctp, Abi3bp, Pold4, Cyb5r1, Id3, Fetub, Aspn, Clk2, Ifit1, Enpp4, Thbs3,
Otor, Apobec1, Il1rl1, Emb, Qtrt2, Aoc3, Zcchc3, Casp6, Mpg, Prelid2, Hacl1, Wdr31, Slc5a3, Pink1, Kank3, Cdkn2b, Ifngr2, Angpt1, Sulf2, Bbx, Nqo1, Nfkb2, Scube3, Nupr1, Abca5,
Snord49b, S100a6, Dync2li1, Vamp8, Clip4, Slc16a4, Kiz, MT2A, Plat, Ak1, Gjb2, Cbr3, Acot2, Snord49a, Cxcl10, Mme, Nmi, Wdr45, Blvrb, Glt8d2, Lrrc4c, Ppbp, Gata6, Psme1, Prune2,
Eif5a2, Cda, Echdc3, Slc26a2, Kdm7a, Plekhg4, Osr1, Usp33, Acy3, Sh3d19, Pycr1, Phykpl, Hgf, Aldh1l2, Syt12, Hebp2, Pex11a, Oma1, Pcbp3, Perp, Narf, Chst1, Ndn, Cx3cl1, Snx15,
C3, Zcwpw1, Lrrcc1, Cd74, Lamtor2, Gss, Gsta4, Spon2, Slc7a11, Abcd1, G6pc3, Hddc3, Fam229b, Stmn2, Csad, Ank1, Zfand1, Cirbp, Sfrp2, Col3a1, Lama2, Lgr4, Matn2, Sesn2, Map2k6,
Psme2, Get1, Tmem176b, Mrc2, Rigi, Naaa, TAZ, Ypel3, Aldh3b1, Ttll1, Akr1b10, Afap1l2, Thop1, Plcb3, Dap3, Scn3a, Hacl2, Bckdha, Igsf10, Ifi27, Adam8, Gsta1, Cpt2, Smpd2, Ripk3,
S100a16, Samd9l, Tnfaip2, Cdk19, SERF1A, Acad11, Dysf, Ccl5, Pla2g7, Aqp1, Irgm1, Tmem176a, Penk, Tgm5, Etfdh, Fmod, Sesn1, Ephb6, Tlr2, Pfkl, Tes, Cth, Polr2k, Acsf2, Pfn2,
Caps2, Slc43a3, Sclt1, Emilin1, Ablim1, Mnd1, Cavin4, Tars2, Rab3il1, Il13ra1, Lgals9, Cryl1, S1pr3, Ccl7, Cd47, Ecm1, Tcp11l2, Eva1b, Blnk, Ddt, Acadvl, Tmco4, Ppp1r13b, Ttc3, Acp6,
Medag, Txnip, Mapkapk3, Postn, Slc18b1, Nat9, Ifi35, Tst, Ptges3l, Mmp9, Thbs2, Anpep, Inpp5k, Ccl2, Dhrs7, Mlh3, Ifi44, Arrdc4, Malat1, Il7, Tbc1d32, Mir20a, Ptn, Rab27b, Egr1,
Slc46a1, Pck2, Bphl, Urod, Abtb1, Miga1, Csrp2, Kyat1

Gene set: KDM2B OE MOUSE GSE34691 CREEDSID GENE 354
Study: GSE34691
